CPC014 A549 24H-s1475-10.0
Homo sapiens, Enrichr library LINCS L1000 Chem Pert

Set type: genes differentially expressed after treatment with a drug or compound
Resource: https://clue.io/

Up-regulated or higher (63):
- CUL5 (cullin 5)
- LHCGR (luteinizing hormone/choriogonadotropin receptor)
- MTMR1 (myotubularin related protein 1)
- FAM182B (family with sequence similarity 182 member B)
- EIF3M (eukaryotic translation initiation factor 3 subunit M)
- C11orf71 (chromosome 11 open reading frame 71)
- BTF3P11 (basic transcription factor 3 pseudogene 11)
- AMPD2 (adenosine monophosphate deaminase 2)
- COMMD4 (COMM domain containing 4)
- CDO1 (cysteine dioxygenase type 1)
- MPC2 (mitochondrial pyruvate carrier 2)
- ALDH1L1 (aldehyde dehydrogenase 1 family member L1)
- STUB1 (STIP1 homology and U-box containing protein 1)
- NOL3 (nucleolar protein 3)
- AAK1 (AP2 associated kinase 1)
- BHMT2 (betaine--homocysteine S-methyltransferase 2)
- CSN3 (casein kappa)
- DOCK6 (dedicator of cytokinesis 6)
- KCNK5 (potassium two pore domain channel subfamily K member 5)
- CASP1 (caspase 1)
- AKR1C2 (aldo-keto reductase family 1 member C2)
- PPP1R14D (protein phosphatase 1 regulatory inhibitor subunit 14D)
- EHD2 (EH domain containing 2)
- DGCR6L (DiGeorge syndrome critical region gene 6 like)
- PID1 (phosphotyrosine interaction domain containing 1)
- TMED10 (transmembrane p24 trafficking protein 10)
- AVEN (apoptosis and caspase activation inhibitor)
- ATF5 (activating transcription factor 5)
- CGA (glycoprotein hormones, alpha polypeptide)
- DNM1L (dynamin 1L)
- AKR1C3 (aldo-keto reductase family 1 member C3)
- CCL17 (C-C motif chemokine ligand 17)
- ANGEL2 (angel homolog 2)
- NPRL3 (NPR3 like, GATOR1 complex subunit)
- ARL6IP4 (ARF like GTPase 6 interacting protein 4)
- RTN3 (reticulon 3)
- BBIP1 (BBSome interacting protein 1)
- ITPR1 (inositol 1,4,5-trisphosphate receptor type 1)
- DGKD (diacylglycerol kinase delta)
- COL4A3 (collagen type IV alpha 3 chain)
- F9 (coagulation factor IX)
- ACKR4 (atypical chemokine receptor 4)
- DNMT3L (DNA methyltransferase 3 like)
- ZXDB (zinc finger X-linked duplicated B)
- SLC5A6 (solute carrier family 5 member 6)
- HADHA (hydroxyacyl-CoA dehydrogenase trifunctional multienzyme complex subunit alpha)
- NPHP4 (nephrocystin 4)
- SOS2 (SOS Ras/Rho guanine nucleotide exchange factor 2)
- NET1 (neuroepithelial cell transforming 1)
- ERG28 (ergosterol biosynthesis 28 homolog)
- TP53BP1 (tumor protein p53 binding protein 1)
- RGS5 (regulator of G protein signaling 5)
- DTWD1 (DTW motif tRNA-uridine aminocarboxypropyltransferase 1)
- EPS15 (epidermal growth factor receptor pathway substrate 15)
- MAP4K5 (mitogen-activated protein kinase kinase kinase kinase 5)
- EPRS1 (glutamyl-prolyl-tRNA synthetase 1)
- CTRB2 (chymotrypsinogen B2)
- ETV2 (ETS variant transcription factor 2)
- GTF2H2B (general transcription factor IIH subunit 2B (pseudogene))
- PTK2B (protein tyrosine kinase 2 beta)
- RASGRF1 (Ras protein specific guanine nucleotide releasing factor 1)
- PRCP (prolylcarboxypeptidase)
- IFT74 (intraflagellar transport 74)

Down-regulated or lower (79):
ADM, ALOX12, AMACR, ANKHD1, ANXA2, AP4S1, APAF1, ASB1, ASS1, ATP6V1D, ATP9A, AURKA, BABAM2, BAD, BAHCC1, BBX, BCAT1, BHLHE40, BLCAP, BTBD7, C2CD2, CA4, CCL19, CCNC, CCR1,
CD86, CDH18, CES3, CETN3, CHD7, CIAO3, CYP2D6, DAXX, DMAC2, DUSP3, EED, EIF4EBP1, ELMO1, FAM149B1, FAM215A, FOSL1, GABBR1, GABRR2, GDF2, GIT2, GMIP, GOLGA2, GPAA1, GTF2E2, H2AC8,
H2BC5, HLA-DMA, HNRNPH2, IPO7, IPO9, ITIH3, JMJD6, KRIT1, LINC01565, MBD3, MELK, PARP2, PIGH, PPWD1, PROS1, RAB11FIP2, RBM15B, RNF128, RRP8, SGF29, SH3BP5, SMYD3, SNCA, TGFBR2, TP53BP2,
ZSCAN12, ZSCAN16, ZYX, ZZEF1
